Gene set: Transcriptome-Wide Wild-Type Srsf3-Knockout Stem-Like GSE130501 1
Species: Homo sapiens
Database: Enrichr library RNAseq Automatic GEO Signatures Human
Study: GSE130501
Set type: genes differentially expressed between conditions of a GEO RNA-seq study

Up-regulated or higher (250):
RP11-102M11.1, HBP1, RNF112, ZFYVE1, MXD1, VIPAS39, CFP, SUCO, TBCAP3, SYVN1, AC079781.5, GTF2B, NPHP3-ACAD11, RRAGC, HMGB1P20, AFF4, SUMO2P17, CALR3, NAPA, GABRR2, GNB1L, H1-6, TMCO1, CSGALNACT2, DHDDS,
AC005042.2, GOLGA4, TLR9, GLG1, FAM222B, COPB2, LATS2, RP4-714D9.4, PDE6G, ALAS2, NHLH1, SLC31A1, SEPTIN14P8, DPM1, RP4-560B9.4, ANKRD24, ZNF622, RP11-212D19.4, OGA, MYH3, TBC1D15, CCNP, BTAF1, GRIN2C, GNG8,
TOX4, RP11-169K17.2, C8orf44-SGK3, RP3-461F17.1, RP11-2H8.4, RP11-252P18.1, RP11-311D14.1, AC008074.1, CETP, RP11-271K11.1, ATP6V1C1, TPRG1L, XXCOS-LUCA11.5, SRP54, IRGC, IL17F, ALK, USP32, CHCT1, RHCE, RP11-216L13.17, NUTM1, CCDC9, SRA1, LGALS9,
FAM32A, TMED7, RARS1, CTC-273B12.7, RP11-66N11.6, LAMTOR3, GARIN1A, IGHEP2, RP11-162P23.2, RP5-1052I5.2, CFAP161, CFAP144P1, CT45A11P, SLC15A4, TMF1, NDUFS6P1, SLC3A2, RP11-686G8.1, MRC1, CREBRF, BCAS2, DNAAF8, RER1, SPTAN1, COPG1,
RP11-302B13.1, LGALS9C, RP11-2C24.5, PHB1P5, ANKRD2, RAB30, CREB3, ALOX12P1, CHMP4BP1, OSER1, LMAN1L, PSMC4, SLC7A11, AC023271.1, RBAK, RIMOC1, IFITM10, MAGEH1, STMN1P1, PIGCP2, AC000095.9, TMEM208, SLC22A1, ZNF805, C14orf39,
NPC1L1, COG5, CPEB4, AC002398.9, HNRNPA3P6, AC003005.4, TMX2, LEFTY1, GJA9, ZNF460, ANKRD12, GOLGA6B, KCNK7, MT-ND1, MRLN, F11, SERPINF2, RPS16P5, TMEM236, HMOX1, CCDC116, VN1R110P, LTA, FTH1P3, MAFG,
AP000580.1, ACR, CIMAP1A, H3C1, HTR2B, UBAP1L, PAGE2B, FNDC3CP, RP11-302B13.5, ITIH2, ANO4, CHD2, NLRC4, HMGB3P24, C20orf173, AC005838.2, NIPA2P1, GOLT1B, OR6E1P, GOLGA6C, GPR88, ADGRG4, SPTY2D1, RP11-237P21.1, YIPF2,
RP11-244E17.1, IL4I1, RP11-178L8.4, RP11-69H7.2, CHRNE, AP002884.2, UBR4, USP48, SPMIP2, PTPRCAP, GAPDHP52, RPL7P60, IKBKGP1, ZBTB20, BECN1, AURKAP1, COQ10B, ZSWIM8, CPNE9, PNLDC1, KRT8P50, MFSD1, DAP3P1, RP11-456P18.2, AP000705.6,
PTCRA, RP11-371E8.4, SUPT6H, ZMYM6, CTD-2568A17.1, COPB1, EXOC8, ANKRD11, ANKRD1, FNIP1, ARFGEF2, SLC25A16, NCR3, JMJD6, TAF9, EMC3, TEX12, ZP1, ATP6V0A1, SEC24C, AURKC, TTC17, RP11-106M3.2, LY6G6F, XXBAC-B476C20.10,
ZBTB43, RP3-391O22.3, ESCO1, RP11-616K22.1, RP11-188C12.2, ANKHD1, RP13-492C18.2, XXBAC-BPG116M5.17, CELF6, XXBAC-BPG32J3.22, SLC26A3, GOLGA3, VSTM5, RP11-134E15.2, TYRP1, GOLGA8F, SLC25A47, HSPA13, HSPH1, SLC10A4, RNASEK-C17orf49, SRRM5, GET4, CTD-3222D19.2, CFAP141

Down-regulated or lower (250):
ABCA2, ABCA3, ABCB10, ABHD14B, ABHD16B, AC009950.1, AC114776.1, ACTG1, ADAM15, ADAM19, ADCY3, ADCY6, ADGRA3, ALG1L12P, AMFR, ANGEL1, ANKHD1-EIF4EBP3, ANLN, APH1B, ARHGAP11A, ARID1A, ASB13, ASF1B, ATF7, B4GALT2,
BCKDK, BDH1, BIRC5, BLM, BLTP2, BRI3BP, BTBD2, BUB1B, C19orf48P, C2CD5, CASC3, CCNA2, CCNB2, CDC25B, CDCA4, CDCA7, CDK1, CENPE, CERCAM, CKAP2L, CKAP4, CPNE2, CRAT, CRTAP, CSE1L,
CSNK2A1, DAB2IP, DAZAP1, DCAF16, DCLRE1B, DELE1, DHX9, DLAT, DLGAP5, DNAJC5, DNMT1, DPAGT1, DUSP2, E2F2, EIF4EBP2, EIF6, ESCO2, ESPL1, FANCD2, FANCI, FBLN1, FBXW4, FLNA, FLNB, FNDC10,
FOXM1, FUOM, G6PC3, GAA, GALNT12, GCHFR, GEMIN5, GPAA1, GPR137C, GPX1, GSS, GSTCD, GSTT2, GTSE1, GUSB, H2AX, H3P6, H4C14, HADH, HFE, HJURP, HMBS, HMGB2, HMGB3, HNRNPA1,
HNRNPA3, HNRNPD, HNRNPL, HNRNPLL, HOMEZ, HYAL2, ICOSLG, IFNGR2, ITPR3, IVNS1ABP, KIF11, KIF14, KIF15, KIF18B, KIF20A, KIF2C, KIF4A, KNSTRN, LAMC3, LARP1, LDAH, LLNLF-176F2.1, LPAR2, LZTR1, MAD2L1,
MARCHF6, MAVS, MBOAT7, MCIDAS, MCM10, MED22, MELK, MLLT6, MMS19, MOV10, MRM1, MTAP, NCAPD2, NCAPG, NCAPH, NCBP1, NCSTN, NEIL3, NME4, NPIPP1, NPRL3, NT5DC1, NTN1, NUCKS1, OAS3,
OASL, ORAI1, PARPBP, PARVB, PCCB, PGAP2, PHF19, PHLDA1, PIEZO1, PIGO, PIGQ, PIGT, PLAT, PLK1, PLK4, PLOD1, PNPLA3, POLD2, POLL, PPAN-P2RY11, PPDPF, PPIAL4C, PRC1, PRH1-PRR4, PRPS2,
PRR11, PRRC2B, PTBP1, PTGFRN, PTGR3, PTK7, PTMS, PYCR1, PYGB, QSER1, RAB15, RABL6, RAD54L, RBMX, RETSAT, RNPEP, RNPEPL1, RP11-1319K7.1, RP11-195E2.2, RPL36A, RPLP1, RPS2, RPS24, RRM2, RTL10,
RTL6, RXRA, SACK1D, SAPCD2, SDC1, SDC3, SHROOM1, SKA3, SLC25A10, SLC2A3P1, SLC2A6, SLC47A1, SLC48A1, SLC6A9, SMARCC2, SMO, SPMIP4, SPRY4, SPTBN2, SRRM2, SRSF1, SRSF2, ST6GALNAC4, ST6GALNAC6, STEAP3,
SUCLG2, TAP2, TATDN2P2, TEX15, TMEM129, TMEM177, TMEM250, TOP2A, TRIM14, TRIM25, TROAP, TRRAP, TTC28, TTK, TTLL12, TYMS, TYSND1, UBAP2L, UBE2C, USP13, VSTM2B, ZBTB12, ZDHHC8, ZNF469, ZWINT
